haloperidol-1539
Homo sapiens, Harmonizome dataset CMAP Signatures of Differentially Expressed Genes for Small Molecules

Set type: small molecule perturbation
Association: gene-small molecule associations by differential expression of gene following small molecule perturbation
Measurement: gene expression by microarray

Increased expression (100):
CD34 ABHD6 HPCAL4 CEP41 ZFHX2 LIMK1 CACNA1H PTPN2 GK3 BMP4 WDR55 FBXL7 MAGOH2P LLPH CLEC11A TBC1D2 ATP10A INSIG1 WIZ HOXC8 IRF4 FADS2 LDB3 ZNF573 SFRP4
CPEB1 PTGDS SARM1 CSF1R DOCK5 SERPINF1 TJAP1 SLC26A6 CEACAM5 PCNX2 CEP290 RMND5A MAP4K2 GK CDK18 TLE4 IPO5 SPRY1 SH3TC1 MLXIP LARP4B STMN3 MMP3 MC5R ARVCF
HTR1E WSB1 KRT24 IQCC SMIM14 UBR2 SHFL LPXN APAF1 ASIC1 SERHL2 ONECUT1 DEFA4 PML SV2C BBS9 RELB ZFP36L2 RCN1 REEP2 ADAP2 ZZEF1 WHRN LOC644450 RO60
C1QL1 RNF126P1 ORAI2 H1-3 LMAN1 CCDC57 SRRT ANXA2P3 TFPI2 SP110 SCG2 MTA1 ACACB DYRK3 PRR4 DNAJB5 ADAMTS13 BHLHE41 MYOF SERPINE2 OVGP1 ISG20 RGS3 RASGRP2 GYG2

Decreased expression (97):
- APBB3 (amyloid beta precursor protein binding family B member 3)
- AXIN1 (axin 1)
- BAGE (B melanoma antigen)
- C14orf132 (chromosome 14 open reading frame 132)
- C14orf93 (chromosome 14 open reading frame 93)
- C5AR2 (complement C5a receptor 2)
- C8ORF60
- CBX8 (chromobox 8)
- CCT6B (chaperonin containing TCP1 subunit 6B)
- CHKB (choline kinase beta)
- CHST10 (carbohydrate sulfotransferase 10)
- CLSTN2 (calsyntenin 2)
- COL4A5 (collagen type IV alpha 5 chain)
- CORT (cortistatin)
- CPPED1 (calcineurin like phosphoesterase domain containing 1)
- CTC1 (CST telomere replication complex component 1)
- CTSF (cathepsin F)
- DDX6 (DEAD-box helicase 6)
- DENND4A (DENN domain containing 4A)
- DGCR11 (DiGeorge syndrome critical region gene 11)
- DNAJA4 (DnaJ heat shock protein family (Hsp40) member A4)
- ENTPD5 (ectonucleoside triphosphate diphosphohydrolase 5)
- EPHA2 (EPH receptor A2)
- F2R (coagulation factor II thrombin receptor)
- FAM222B (family with sequence similarity 222 member B)
- FBXO5 (F-box protein 5)
- FBXW12 (F-box and WD repeat domain containing 12)
- FBXW7 (F-box and WD repeat domain containing 7)
- FGD1 (FYVE, RhoGEF and PH domain containing 1)
- FLT4 (fms related receptor tyrosine kinase 4)
- FOCAD (focadhesin)
- FSTL3 (follistatin like 3)
- FUZ (fuzzy planar cell polarity protein)
- GABRB2 (gamma-aminobutyric acid type A receptor subunit beta2)
- GCHFR (GTP cyclohydrolase I feedback regulator)
- GINS4 (GINS complex subunit 4)
- GMEB1 (glucocorticoid modulatory element binding protein 1)
- GPRASP1 (G protein-coupled receptor associated sorting protein 1)
- GTF3C5 (general transcription factor IIIC subunit 5)
- H2AC14 (H2A clustered histone 14)
- HOXC10 (homeobox C10)
- JMJD4 (jumonji domain containing 4)
- KCNN4 (potassium calcium-activated channel subfamily N member 4)
- LIN7A (lin-7 cell polarity scaffold A)
- LINS1 (lines homolog 1)
- LYRM9 (LYR motif containing 9)
- MBTD1 (mbt domain containing 1)
- MED22 (mediator complex subunit 22)
- MTERF1 (mitochondrial transcription termination factor 1)
- MUC3A (mucin 3A, cell surface associated)
- MYBBP1A (MYB binding protein 1a)
- MYL5 (myosin light chain 5)
- MYO1E (myosin IE)
- NDUFAF7 (NADH:ubiquinone oxidoreductase complex assembly factor 7)
- NHLRC2 (NHL repeat containing 2)
- NOL6 (nucleolar protein 6)
- NRGN (neurogranin)
- ODAD2 (outer dynein arm docking complex subunit 2)
- OR7E47P (olfactory receptor family 7 subfamily E member 47 pseudogene)
- OSMR (oncostatin M receptor)
- PLA2G15 (phospholipase A2 group XV)
- PLCB3 (phospholipase C beta 3)
- PLCXD1 (phosphatidylinositol specific phospholipase C X domain containing 1)
- PLEKHB1 (pleckstrin homology domain containing B1)
- PLEKHO2 (pleckstrin homology domain containing O2)
- RANGRF (RAN guanine nucleotide release factor)
- RARS1 (arginyl-tRNA synthetase 1)
- RHBDD3 (rhomboid domain containing 3)
- RNF19A (ring finger protein 19A, RBR E3 ubiquitin protein ligase)
- RNF39 (ring finger protein 39)
- ROM1 (retinal outer segment membrane protein 1)
- RPAP2 (RNA polymerase II associated protein 2)
- RTL10 (retrotransposon Gag like 10)
- SCGB2A2 (secretoglobin family 2A member 2)
- SCN1B (sodium voltage-gated channel beta subunit 1)
- SDC3 (syndecan 3)
- SLC29A3 (solute carrier family 29 member 3)
- SLC38A12 (solute carrier family 38 member 12)
- SOX3 (SRY-box transcription factor 3)
- STAG3 (STAG3 cohesin complex component)
- STRA6 (signaling receptor and transporter of retinol STRA6)
- SUZ12P1 (SUZ12 pseudogene 1)
- TAF13 (TATA-box binding protein associated factor 13)
- TFF2 (trefoil factor 2)
- THBS3 (thrombospondin 3)
- TM7SF3 (transmembrane 7 superfamily member 3)
- TMEM121 (transmembrane protein 121)
- TMEM184C (transmembrane protein 184C)
- TNFRSF11A (TNF receptor superfamily member 11a)
- TRAF6 (TNF receptor associated factor 6)
- TRMT13 (tRNA methyltransferase 13)
- TRPM4 (transient receptor potential cation channel subfamily M member 4)
- USP20 (ubiquitin specific peptidase 20)
- ZDHHC18 (zDHHC palmitoyltransferase 18)
- ZNF35 (zinc finger protein 35)
- ZNF787 (zinc finger protein 787)
- ZXDC (ZXD family zinc finger C)
